# trioxysalen

Organism: Homo sapiens
Source: DSigDB
Evidence: expression signature from Connectivity Map microarrays

Down in HL60 cells (1):
- CYP1B1 (cytochrome P450 family 1 subfamily B member 1)

Down in MCF7 cells (1):
- CYP1B1 (cytochrome P450 family 1 subfamily B member 1)

Down in PC3 cells (2):
CYP1B1 SERPINE1

Up in PC3 cells (1):
- ISG20 (interferon stimulated exonuclease gene 20)
